LJP006 HME1 3H-linifanib-0.37
Homo sapiens, Enrichr library LINCS L1000 Chem Pert

Set type: genes differentially expressed after treatment with a drug or compound
Resource: https://clue.io/

Up-regulated or higher (23):
A2M, HLA-DQA1, TUFT1, LGALS3BP, GMPR, BCHE, AXIN1, GADD45B, AKAP8L, HLA-DQB1, C7, PRKACB, TFPI, BRD2, CFH, RGS10, BTG3, PTGS1, CYP4B1, MECOM, RAD51C, PLEKHO1, KRT19

Down-regulated or lower (42):
- COL5A1 (collagen type V alpha 1 chain)
- SCGB2A2 (secretoglobin family 2A member 2)
- SNAP25 (synaptosome associated protein 25)
- IL1B (interleukin 1 beta)
- LY6D (lymphocyte antigen 6 family member D)
- HOOK2 (hook microtubule tethering protein 2)
- SYNE3 (spectrin repeat containing nuclear envelope family member 3)
- KLF4 (KLF transcription factor 4)
- PTGES (prostaglandin E synthase)
- SCD (stearoyl-CoA desaturase)
- ASS1 (argininosuccinate synthase 1)
- SFRP1 (secreted frizzled related protein 1)
- PHLDA1 (pleckstrin homology like domain family A member 1)
- IGHD (immunoglobulin heavy constant delta)
- TNC (tenascin C)
- NAV2 (neuron navigator 2)
- JADE2 (jade family PHD finger 2)
- CD24 (CD24 molecule)
- MMP12 (matrix metallopeptidase 12)
- TSC22D3 (TSC22 domain family member 3)
- HMGA2 (high mobility group AT-hook 2)
- BEX1 (brain expressed X-linked 1)
- CLU (clusterin)
- CCNF (cyclin F)
- GATM (glycine amidinotransferase)
- MMP3 (matrix metallopeptidase 3)
- MMP1 (matrix metallopeptidase 1)
- FZD7 (frizzled class receptor 7)
- SOBP (sine oculis binding protein homolog)
- CXCL1 (C-X-C motif chemokine ligand 1)
- HBB (hemoglobin subunit beta)
- PI3 (peptidase inhibitor 3)
- IGFBP5 (insulin like growth factor binding protein 5)
- EGFR (epidermal growth factor receptor)
- CA12 (carbonic anhydrase 12)
- IGFBP4 (insulin like growth factor binding protein 4)
- DDX3Y (DEAD-box helicase 3 Y-linked)
- TNFAIP6 (TNF alpha induced protein 6)
- GREM1 (gremlin 1, DAN family BMP antagonist)
- CXCL8 (C-X-C motif chemokine ligand 8)
- CXCL5 (C-X-C motif chemokine ligand 5)
- TRIM29 (tripartite motif containing 29)
